CPC008 A375 6H-kuc104135 kuc104135n-10.0
Homo sapiens, Enrichr library LINCS L1000 Chem Pert

Set type: genes differentially expressed after treatment with a drug or compound
Resource: https://clue.io/

Up-regulated or higher (117):
ANKRD10, CCNA2, GSDME, ST6GAL1, HUS1, ASB4, P2RY13, ANKRA2, BLOC1S1, OTUB1, TP53BP1, CD24, CCNC, OR7C1, HSPH1, GAPDH, UBE2C, DECR2, NEU2, DCAF11, NR0B2, B4GALT4, BLNK, IL6ST, SPAG7,
ARFGAP1, PLCB3, GTF2E2, NABP1, CDK16, RNH1, NUBP2, GNL3L, FOXN1, AICDA, LOC100508797, ANGEL2, COIL, LHCGR, ATP2B2, ATP5MJ, IFT122, GCFC2, HLTF, ACO2, EPS15, DEXI, CCHCR1, CACNA1I, DST,
FN1, KIF18B, DYNC1LI2, HLF, KCNJ12, SMNDC1, EHD2, ZNF148, APRT, ESR1, CTRB2, SMYD3, CIAO3, AURKA, PPP2R5D, PYCR3, SUV39H1, DNAH6, ITGA2B, ITM2B, ECHDC1, ACSF2, CD93, DLEC1, IMPG1,
CD164, CD180, ART1, AOX1, ADAMTS7, DGKI, AKR1C3, MOG, MLN, HEXB, CALU, OPLAH, KCNAB1, PKP3, PSMG1, NR0B1, CHML, KCNK7, HESX1, DRD1, OGFOD2, ZNF329, C6orf62, SYNRG, HSPA13,
ATP6V1F, APOE, RASA3, CASQ2, CRB1, DPF2, AGRN, EGFR, FBXL12, PTK2B, NPR2, PVR, RECK, CDKL3, CACNA1C, MPP3, TBC1D1

Down-regulated or lower (108):
ZPBP, JADE2, AMDHD2, SGCB, IL1B, CASP3, DNAJC8, ZRSR2, CAB39, RAB31, CELF2, CDH6, DNAI1, PMEPA1, CSGALNACT2, ZSCAN16, ETFB, ZP2, AHI1, FLOT1, NUP93, GART, FCGBP, FAM204A, COG7,
ALDH3B2, TRIB1, CMKLR1, CTAG2, DCAF8, ZNF787, DCT, HIVEP2, GRIN1, RFC5, DNAH9, FHL1, ZNHIT1, HGFAC, ZSCAN12, ZNHIT2, ZZEF1, FFAR2, FGFR2, ZNF839, ZNF84, CAMSAP2, FAR2, ZYX, ZNHIT6,
PCBD1, KRAS, MTCL1, GAD1, RHOV, VAT1, CDK5RAP3, TXNL4B, ZNF783, ADM, INPP5D, RUVBL1, POLR1HASP, KHDRBS3, NRAS, ZNRF4, EPHA3, ATP6V1D, TNFRSF4, CSNK1A1, HCN4, ARF1, CD33, ADNP, ALG5,
BTF3P11, IPO13, FOXG1, NRIP3, TSPAN3, BCL6, H2AC8, FOXF1, G0S2, CCDC40, ELAVL1, FLRT2, ZNF93, MSH6, ABCA4, NPRL2, COG4, CCDC28A, APPBP2, H3C8, ZNF79, COL4A3, FZD8, FAT1, CNOT7,
DMP1, TFDP1, COPS7A, PBX1, SDHB, LAGE3, KAT7, ZNHIT3
